# CAMSAP2

Organism: Homo sapiens
Source: Harmonizome dataset LINCS L1000 CMAP CRISPR Knockout Consensus Signatures
Set type: gene perturbation
Association: gene-gene associations by differential expression of gene A following perturbation of gene B
Measurement: gene expression by L1000 assay

calmodulin regulated spectrin-associated protein family, member 2.  (NCBI Entrez Gene Database, 23271)

Increased expression (248):
S100P, MAGEA3, HSPA1A, TM4SF1, H2AC6, TFPI2, MMP7, SAT1, GABRP, CEACAM6, EIF5, GPRC5A, LCN2, PHLDA1, PDZK1IP1, KRT19, S100A2, KLK11, GULP1, SPRR3, DHRS2, ANXA3, STC2, MARCKS, HSPA6,
KYNU, PLIN2, SERPINA1, CDKN1A, UPP1, H2BC5, CXCL13, KRT18, EGR1, ISG20, KRT7, HSPB1, ANXA1, CHIC2, MAGEA12, SFRP1, CD55, ZBTB18, CITED2, TCIM, IL6ST, KLK10, INPP4B, GADD45A, IL32,
S100A11, PFKFB3, MAL, STXBP2, CRISP3, SPATS2L, ZNF91, ALOX5, LGALS13, ATF3, ZBTB35, KPNA4, KRT17, CXCR4, RNF167, BIK, VTCN1, SLPI, GOLT1B, BIRC3, CRYAB, CLDN10, PITX3, ADGRE5, TNFSF10,
NT5C2, NQO1, PLAAT4, PI3, GDF15, COL11A1, SLC6A14, H1-2, ASNS, RRAGD, NCK1, TMEM243, ERAP2, HSPH1, TMPRSS11E, MT1G, CXCL8, CD9, PSCA, MME, CAST, LYN, SH3GLB1, TUBB2A, MT1X,
RHCG, HMOX1, PGGHG, MMP11, DNAJC12, EVI2A, KRT15, BTG1, TACSTD2, RTCA, SLC25A46, SPR, RIOK3, TNIP1, INHBB, CALB1, TSPAN1, LTF, STK24, CHAC1, PMAIP1, GCNT3, H2BC12, SERPINB1, CEACAM1,
RNF19B, MITF, DEFB1, ADM, GNG11, CTSB, CRNN, LBH, APOBEC3A, REEP5, EIF5A, POLR2D, PAEP, SGK1, BUD31, SLC38A1, SAMD9, DNAJA2, ZNF430, ELF3, PAX5, STC1, PELI2, DDIT3, BIRC2,
USP15, ITGAV, CST1, CDC50A, PEG10, CEMIP, HMGA2, FOSL2, IRF1, MARCHF6, HSPE1, MAGEA1, IFRD1, KRT14, CIB1, SERPINA5, SLC35A3, AKR1B1, TIPARP, TGFA, AMIGO2, SLC2A3, CCL20, MRPS30, MMP1,
PHLDA2, ITCH, PDCD10, SERPINB2, LHFPL2, CLIC3, IGF1R, MAP4K4, CD3D, UQCRH, LGALS2, P4HA2, ATP6V1C1, OSBPL9, MTF2, OGFRL1, NMD3, HK2, PITX1, MT1F, MT1E, VAMP7, DIO2, ID3, CTSC,
IL1R2, GSTM3, CCNG2, EIF2S3, AIM2, WFDC2, TRIB3, GHITM, KRT16, SCEL, MID1IP1, WSB1, DNAJB2, PPP2CB, EOLA1, HS2ST1, GNLY, DNAJB1, TCN1, UBASH3A, JUNB, UBE2E3, ARPP19, SLC7A11, CYP24A1,
ZNF185, ZYX, ATG101, TFDP2, MVP, UCP2, H2BC9, SLC39A4, RALA, UNC45A, PIK3CD, LYST, EMP1, GBP2, CP, NCF1C, GLRX, TARS1, PKM, ACP5, ACP1, LITAF, GPI

Decreased expression (250):
CREG1, PBX1, JCHAIN, CFH, DEGS1, CAMSAP2, ADH1B, ANXA6, TUBB6, CDC20, FEZ1, CD93, RTN1, IGFBP6, TRAPPC3, ACKR3, RAPSN, HMG20B, MEF2C, FGFR3, MAPKAPK2, PLN, OLFM1, MYH10, PRDX2,
REG3A, NUCKS1, GRB7, GAS6, SMTN, CYP3A4, GSTA4, RCAN2, TDO2, HADHA, EMX2, TMT1A, UGT2B4, SPRED2, CYP1B1, LIMA1, UGT2B15, RNASE1, MFAP2, PCK1, PTGIS, BCHE, ADGRG2, KRT2, MTMR11,
C1R, MELK, NCAPD3, FASN, SKP2, SORBS1, TMSB15A, SLC37A4, PPA2, LBR, HOXA5, LTBP1, DSC1, PLA2G2A, AKAP8, THYN1, MCAM, HSDL2, TCF4, NFASC, SDC1, PRKDC, APLP2, GATA3, WDR7,
EMP2, MYH11, MKNK1, HDAC6, TIMP3, ARID4A, MAOB, FRZB, ADAMTS1, COPS7A, NELL2, SERPINF1, DMD, UGT2B17, CXCL14, CDH5, RXRA, GBA1LP, CHRDL1, TFF3, CPVL, PARP1, PTPRZ1, CFHR2, MTR,
RAB40B, CDC42BPA, CYP3A7, MLEC, MMRN1, GPC3, PRC1, SNCA, UNG, RGS5, GOLGA8H, EHHADH, SPINK2, CCNF, RAPGEF5, ICMT, TUBA1A, MPZL2, PXMP2, TYRP1, ATP2A2, SCGB2A2, FCGBP, RET, CHD1L,
LAMC1, SDF2L1, ANP32E, NRGN, TNC, FABP1, SELENBP1, PLD3, FOXM1, PBX3, SERPINI1, RBM8A, ASPM, ADH1A, FXYD6, LORICRIN, ITGA7, SPINK1, SPEN, DST, DHFR, CFHR4, CYP2C9, IPO9, XYLT1,
EPHB2, TM4SF4, LAPTM4B, ENTREP3, HERPUD1, CCND2, CRIP2, PCGF2, WFS1, PFKL, SI, EIF2D, PER3, FIS1, LMNB2, KIF20A, SOX11, AHNAK, B3GNT1, F12, CBX5, SALL2, FCGRT, ERLIN2, CHP2,
NES, GABBR1, C4BPA, TMEM255A, UCHL1, C14orf132, BMP7, LGALS4, FKBP11, OTC, FILIP1L, PDZD2, TSPAN13, CAND2, PTP4A3, ENPP4, HGSNAT, KANK2, NR5A2, MAB21L2, RPA1, LIG1, COLEC12, GPER1, DESI1,
PRMT2, PLSCR4, CYP2C8, AQP1, DNM1L, REEP1, ITIH1, PRUNE2, NUP133, FKTN, GNAQ, PPP2R1B, KCTD3, LANCL1, TNKS, CTSK, PCOLCE2, ZW10, MFAP5, TFR2, NSD2, SRPX, KRT1, LYVE1, MUC2,
NANOG, MGP, SCRG1, TMEM45A, DCLK1, FGFR4, NFIB, SEPTIN10, CYP2E1, FUT1, CLEC3B, TIMELESS, NUSAP1, NT5E, ARHGEF10, CPQ, MPDZ, BEX3, FANCL, ANGEL2, SEMA3F, RNASE6, PHKA2, MEOX2, CPNE3

Link: https://ncbi.nlm.nih.gov/gene/23271
